haloperidol-5604
Homo sapiens, Harmonizome dataset CMAP Signatures of Differentially Expressed Genes for Small Molecules

Set type: small molecule perturbation
Association: gene-small molecule associations by differential expression of gene following small molecule perturbation
Measurement: gene expression by microarray

Increased expression (100):
ABCA8, ADAM12, ADGRE1, AKAP1, AKAP8L, ANGPTL2, APAF1, APOC1, APOL6, ARHGEF28, ATAT1, ATF6B, ATP10A, BARX2, CA5B, CAMKK2, CARD9, CCDC87, CDKN2A, CEBPD, CENPO, CFAP410, CLEC11A, CLUL1, COBLL1,
COL9A3, CPQ, CXCR6, CYLC1, DCHS2, DIAPH2-AS1, DOK2, DPY19L1P1, DRD1, DUSP6, DYSF, EDNRA, EFNB3, ENPP2, ESM1, EXOC6B, FAM135A, FASTKD4, FCGR2A, FGD1, FGF2, FH, GBP1, GJA4, GRM1,
GYG2, HECW1, HIVEP3, HNF4A, IFI6, IL1B, IL9R, ISG20L2, KCNH6, KCNMB1, KRT19P2, LINC00597, LMTK1, LRP12, MC5R, MCTP1, MFGE8, MNDA, MTCL2, MYOZ2, NCOR2, NFKBIB, NKX2-5, NNAT, NPPA,
PCDHB11, PCDHB13, PDLIM5, POU6F1, PRM1, RAB6B, RASSF2, RNF24, SAYSD1, SCAND2P, SLC17A7, SLC52A1, SLC9A5, SNHG14, SPRY1, SPTB, STAC, TM4SF20, TPMT, TSNAXIP1, USP2, VAMP1, ZNF384, ZNF415, ZNF428

Decreased expression (96):
- ADGRE5 (adhesion G protein-coupled receptor E5)
- APOLD1 (apolipoprotein L domain containing 1)
- ARID3B (AT-rich interaction domain 3B)
- ARR3 (arrestin 3)
- ASTN2 (astrotactin 2)
- BAHCC1 (BAH domain and coiled-coil containing 1)
- C22orf46P (chromosome 22 open reading frame 46, pseudogene)
- CCNO (cyclin O)
- CD1A (CD1a molecule)
- CD34 (CD34 molecule)
- CD3D (CD3 delta subunit of T-cell receptor complex)
- CD82 (CD82 molecule)
- CDK20 (cyclin dependent kinase 20)
- CES3 (carboxylesterase 3)
- CFD (complement factor D)
- CPNE7 (copine 7)
- CRY2 (cryptochrome circadian regulator 2)
- CTNNBIP1 (catenin beta interacting protein 1)
- DUSP13B (dual specificity phosphatase 13B)
- EDAR (ectodysplasin A receptor)
- EGFL7 (EGF like domain multiple 7)
- EMID1 (EMI domain containing 1)
- ETNK2 (ethanolamine kinase 2)
- FAM169A (family with sequence similarity 169 member A)
- FBXL6 (F-box and leucine rich repeat protein 6)
- FHIT (fragile histidine triad diadenosine triphosphatase)
- FLCN (folliculin)
- FLJ11710
- FLJ22184
- GAMT (guanidinoacetate N-methyltransferase)
- GNG4 (G protein subunit gamma 4)
- H1-4 (H1.4 linker histone, cluster member)
- H2AC13 (H2A clustered histone 13)
- H2BC11 (H2B clustered histone 11)
- H2BC17 (H2B clustered histone 17)
- HERC3 (HECT and RLD domain containing E3 ubiquitin protein ligase 3)
- HERC5 (HECT and RLD domain containing E3 ubiquitin protein ligase 5)
- HOXA4 (homeobox A4)
- HOXC8 (homeobox C8)
- HOXD11 (homeobox D11)
- HS3ST3A1 (heparan sulfate-glucosamine 3-sulfotransferase 3A1)
- IFT54 (intraflagellar transport 54)
- IPO13 (importin 13)
- IQCC (IQ motif containing C)
- KCNIP1 (potassium voltage-gated channel interacting protein 1)
- KCTD7 (potassium channel tetramerization domain containing 7)
- KDM8 (lysine demethylase 8 (putative))
- KLF2 (KLF transcription factor 2)
- KLRG1 (killer cell lectin like receptor G1)
- KREMEN2 (kringle containing transmembrane protein 2)
- KYAT1 (kynurenine aminotransferase 1)
- LAMP3 (lysosome associated membrane protein 3)
- LMTK2 (lemur tail kinase 2)
- LOC390998
- LRP2 (LDL receptor related protein 2)
- MANBA (mannosidase beta)
- MRNIP (MRN complex interacting protein)
- NFKBIL1 (NFKB inhibitor like 1)
- NRGN (neurogranin)
- NUDT6 (nudix hydrolase 6)
- PAX9 (paired box 9)
- PCDHA5 (protocadherin alpha 5)
- PCDHB8 (protocadherin beta 8)
- PDE6B (phosphodiesterase 6B)
- PDE8B (phosphodiesterase 8B)
- PGR (progesterone receptor)
- PITPNM1 (phosphatidylinositol transfer protein membrane associated 1)
- PLEKHO2 (pleckstrin homology domain containing O2)
- PNPLA6 (patatin like domain 6, lysophospholipase)
- PODXL2 (podocalyxin like 2)
- PRSS53 (serine protease 53)
- QSER1 (glutamine and serine rich 1)
- RNF2 (ring finger protein 2)
- RPL10L (ribosomal protein L10 like)
- S100A9 (S100 calcium binding protein A9)
- SLC2A11 (solute carrier family 2 member 11)
- SLC5A5 (solute carrier family 5 member 5)
- SLCO2A1 (solute carrier organic anion transporter family member 2A1)
- SNTA1 (syntrophin alpha 1)
- SOAT2 (sterol O-acyltransferase 2)
- STEEP1 (STING1 ER exit protein 1)
- STRA6 (signaling receptor and transporter of retinol STRA6)
- THNSL2 (threonine synthase like 2)
- TNFRSF11A (TNF receptor superfamily member 11a)
- TRAPPC14 (trafficking protein particle complex subunit 14)
- TRIM25 (tripartite motif containing 25)
- TTLL1 (TTL family tubulin polyglutamylase complex subunit L1)
- UPK3B (uroplakin 3B)
- VASH2 (vasohibin 2)
- VPS9D1 (VPS9 domain containing 1)
- ZBTB25 (zinc finger and BTB domain containing 25)
- ZBTB44 (zinc finger and BTB domain containing 44)
- ZFHX2 (zinc finger homeobox 2)
- ZIC3 (Zic family zinc finger 3)
- ZNF446 (zinc finger protein 446)
- ZNF639 (zinc finger protein 639)
